Organism: Homo sapiens
Source: CM4AI KOLF21J CRISPRi Gene Perturbation Atlas, Harmonizome

Up-regulated genes (245):
TLR1, PTPN22, ARHGEF15, DAO, TWIST1, MS4A4E, GAD2, GOLGA6B, IRX1, ADAM29, TRIAP1, LRRC72, GATA6, CAMKK2, ADRA1B, PLA2G4B, KCNA1, STT3A, GARIN1A, SMIM23, SSBP4, ABCA4, GALNT14, SCNN1B, CLEC7A,
TP63, TDRD6, SLC46A3, SEZ6L, SMIM15, BCL7C, ENTPD3, CD5, LMOD2, GLDC, CHST5, LDLR, TATDN1, DSG3, EVPLL, GDF9, SPAAR, INO80D, TBX3, RAD51AP2, FOXD1, GOLGA8M, PTPN7, HIGD2B, SLC36A2,
RNF113B, TNFSF15, IL4I1, XKRX, SLC17A6, NPHS2, POU3F2, FAM180A, MYBPHL, TMEM132D, ANAPC15, NUDT3, OSR2, ZNF556, RHOJ, EFCC1, SHISA8, PSTPIP1, RPL10, TBC1D28, DMRT1, CGAS, RAB41, CACNG1, CMIP,
DSG1, CSF3, AIFM3, MROH6, GRIA1, RPL37A, PYHIN1, OR1L8, SLC26A1, CERCAM, CELF3, PGBDF, ATP11A, CLDN14, CCNO, OTOP3, C5orf52, ZNF366, APBB1IP, UTS2R, MAB21L1, RGL4, PSG3, EFCAB12, MAPK11,
GYPE, LVRN, IGFL3, ZNF93, MYMK, CIAPIN1, FGD3, ARL8A, RS1, SERBP1, BLZF1, FCGR2B, RELB, GOLGA8H, GNG3, SIGLEC15, NPAS4, TMEM132C, CNGB1, TUBA3E, SPNS2, RPL12, RFX6, ZSWIM6, DNAJB13,
OOSP3, GLIPR1L2, MTIF3, EXOC3L1, SLC30A6, SMPX, RPS10, IDI1, SPEF1, PON1, COPB2, CCDC89, ADGRG1, MUCL3, SPACA3, BFSP2, PRR4, YRDC, PRR15L, MN1, COL1A1, PLIN1, HEMK1, FJX1, ZNF726,
NOD2, EEF1A1, SWAP70, HMG20B, PDZD4, ACADL, CITED1, ISL1, PIGR, RINL, CALHM1, GALNT9, IQCJ, RPS14, C8G, CARD18, AOC1, CHRNB3, CHTF8, CCDC42, KRTAP13-4, ERVV-2, RAG1, GGT5, COPZ2,
CPLX4, SLC6A7, RNF227, VILL, FOXF2, PODXL, ZNF426, MYF6, KIF12, G3BP2, GLYAT, ZMYND12, ROS1, WNT2, RBIS, SEPTIN12, PCDHGC5, COPS9, KLHDC8A, SNAPC4, VWA3A, FAXDC2, SLC6A1, SPEM1, IGHMBP2,
MYL7, DNAJC5G, DNAJA4, PTGIR, ITLN2, TLL2, HLA-DQA1, CHRNE, ALDH3A1, SPATA22, C3, GABRR1, ANKRD29, AVP, SPAM1, TNMD, RNASET2, PARP4, CDHR4, CCDC78, FBXO47, GOLGA6D, DEAF1, NGB, KIAA0930,
GPR68, TUBB8, LRRC36, FAM153A, GJB5, PAX3, RAPSN, KCNV1, PHAX, HTRA4, GALNT5, PML, PRRX1, SKOR2, NEU4, SPANXC, ZDHHC20, PSG9, HTR2A, CYP3A43

Silenced gene: GPT2
